Set: BRD-A21584801_brivanib_A375_24_h_10_um
Species: Homo sapiens
Database: Harmonizome dataset LINCS L1000 CMAP Signatures of Differentially Expressed Genes for Small Molecules
Set type: small molecule perturbation
Association: gene-small molecule associations by differential expression of gene following small molecule perturbation
Measurement: gene expression by L1000 assay

Increased expression (99):
BST2, FDXR, ATF3, PERP, RETREG1, DUSP14, SELENOP, HILPDA, TMEM45A, CEMIP2, RHOB, DUSP11, GRB10, PLAC8, TTC39A, TP53I3, IER5, BAG2, ABLIM1, DDB2, NOTCH1, IFI44L, JUND, GAGE3, MX1,
LPAR6, SERPINB9, SEL1L3, IFIT1, EMX2, TNFRSF10B, INPP1, CDKN1A, ISG15, TFPI, IGF1R, TIGAR, TMT1A, NEAT1, RGS2, SFN, 1060P11.3, DUSP1, RPS27L, SLC25A4, CRABP2, IFI44, THBS2, SP110, ZBTB20,
BAX, SCGB2A1, GADD45A, MDK, RAD51C, CD24, ADA, CES2, PTP4A3, PHLDA3, MARCKSL1, STOM, ZMAT3, PTP4A1, PLXNB2, MX2, SESN1, FRY, TFAP2A, CD55, IRF7, PLS1, P4HA2, DHRS2, SCGB2A2,
NDUFA13, TRIAP1, CPE, BTG2, FHL2, DSP, MDM2, HOXB2, OAS2, SLC6A8, TRIM22, SP100, IFI6, ISG20, PNMA8A, PGF, AQP3, CD59, GDF15, POLR1D, ANXA4, FAS, EAPP, CYFIP2

Decreased expression (48):
ATF5, ATMIN, CCND1, CIRBP, CITED2, COL6A2, CXCL13, CXCL5, DLK1, DPYSL2, EIF3A, EIF5, F3, FAM171A1, GLUL, H2BC12, HADH, HMGA2, HSP90B1, IRS2, ITGAE, KIF5B, LAMA3, LAMC2, LCN2,
LMNB2, LMO4, LPAR1, MARCKS, MMP9, MSH6, MSLN, MUC5B, MYB, MYOF, NQO1, OAT, OSBPL1A, PDZD8, PIN1, PLPP2, RAB13, RAB4A, RBM3, SMC4, SPTAN1, SYT1, TCEAL9
